Gene list: CRCGN014_HEPG2_3H:M13
Species: Homo sapiens
Database: Harmonizome dataset Carcinogenome Chemical Perturbation Carcinogenicity Signatures
Description: ampicillin 34.0 um perturbation at 3 h in HEPG2 (Carcinogenome)
Set type: small molecule perturbation
Association: gene-small molecule perturbation associations by differential expression of gene following small molecule perturbation
Measurement: gene expression by L1000 assay

Increased expression (533):
DNM1, INPP4B, NANOS3, NFKBIE, CAPN1, ABCC5, LSR, PLS1, RPL39L, CASP2, MUC1, SPTLC2, NFATC4, TIAM1, ZBTB18, PMAIP1, SCYL3, KIFBP, MELK, KCNK1, CRTAP, LCN2, OXCT1, RRAGA, HLA-DMA,
TPD52L2, SYNGAP1, MAP7, DIPK1A, CBR3, SKIC8, BCL2L2, OCLN, PLAGL1, NSDHL, NBPF10, PPP2R3C, GNAI2, DNM1L, DRC4, ETS1, SNCA, RECK, SLC25A13, LRRC40, SYTL2, SPINT1, SLC17A7, PCK2, INSIG1,
SQOR, CDK9, ANKRD27, GYPC, SYK, PLPP6, TBKBP1, LDHB, CMAS, CD248, BRWD1, YWHAH, CTSL, PLXNB2, GSTZ1, HSPA1A, MSH5, VTCN1, ELAC2, VCAN, MEN1, PRRC1, PTPRD, GULP1, MIS18BP1,
ATP1A3, TYW1, XPO7, NBPF19, MRPS17, MFSD6, HBA1, ROPN1B, MNMIP1, WWC3, INTS3, RASAL1, DNMBP, THY1, LYN, STX1A, RORB, CLTA, FUT2, KIAA0513, RPP38, UBA1, MKNK1, GET1, NUTF2,
RAB11FIP1, HAT1, SGSM2, CLASRP, SERPINE2, NYNRIN, NRTN, NT5E, CLINT1, BSCL2, PABPC1, PIK3CG, FAU, ADGRE5, CD83, TIMP2, CPEB1, SNCB, DMTN, TRPM4, SLC22A5, SFT2D2, TRIOBP, IGF2R, MPV17L-BMERB1,
MBNL1, CLDN7, EHBP1L1, TBCA, NDOR1, PCSK7, RIDA, MRPL49, CDKN1B, VSNL1, SMC4, NBPF3, TUBB4B, INPP5F, GRAMD2B, CCNL2, ATP2A3, ACSM3, STK17B, EYA2, HMGN1, MDM4, NCOA3, HBE1, RPS27A,
PPWD1, BIN3, NUDT3, PCOLCE, SNAPC4, MRPL19, SPG7, EXOSC4, IGLL1, PTH1R, VAMP1, ADRA2C, ESRP1, MAP3K7, ALDH8A1, DDHD2, ERMP1, GALNT12, DYNC1I2, GPR183, PAXIP1, TOPORS, H2BC5, OAT, FBXO34,
ISLR, SPAG7, GPR137B, C1GALT1, MED20, GARRE1, ZNF862, GRB14, PLEKHA2, CDPF1, INPP5B, ABHD11, PARP1, UBE2W, ZDHHC13, CD81, PRR3, SGPP1, TMX2, CNOT4, ADAP1, SYNGR1, POLR2G, TRAPPC6A, EPS8L2,
ATP6V1H, CLK4, KDM5A, SERPINI1, FOXC1, GAPDHS, NUP214, LEFTY1, ARF5, MAD2L1BP, SLC6A12, COX6B1, ZNF638, PPIP5K2, CCNH, PRKCQ, EMX2, RAP2C, SLC16A6, DNMT3A, SF3B2, ADD3, SYN1, ALAS2, EMC10,
CRABP2, ARHGEF40, TSPYL1, FMO1, CTBP2, TTLL3, UBA6, IL19, GOLT1A, ALDH3B2, TMEM40, GPR20, EIF5AL1, EPB41L1, AFTPH, CLDND1, ARMCX1, POLM, CEP192, STRN3, MAG, BACH2, CUEDC1, TMED3, RANBP17,
ST14, CPZ, TJP3, TYR, PGAP4, BSPRY, IFFO1, DBN1, AAMP, SERPINB2, CISH, ANO1, LRRC15, AOC1, NDUFV1, IMPA2, ERLIN2, TLN2, AAR2, CGGBP1, CDK13, EI24, LPAR2, CALCR, ZNF592,
RASSF2, MRS2, H2BC4, DHDDS, U2SURP, TMEM151B, ZBTB10, MNAT1, PWP2, KRT83, UBE2G2, TLK2, LIPC, KRT81, PDE8A, EHF, COL18A1, DEFB1, EFHD1, TCL1A, PAX9, KLF10, ABCF1, EVA1B, STX3,
RHCG, KRT8, NPTN, CA1, CDC42EP2, MFAP5, CXCL12, CSN1S1, SLCO1B3, SPINT2, EPCAM, GSTP1, EBNA1BP2, ABCB8, ABCA12, MRPS2, HGD, GNGT2, OLFML2B, PEX6, EZH2, FUT4, RAG2, XYLT1, PHEX,
NUCKS1, KCTD11, PTGIS, DFFB, CYP26A1, NOTCH2, HACD3, EBLN2, ARHGAP5, KIT, KLHL36, CD72, ZNF692, CKAP5, TRIM38, SIDT1, DIABLO, CCKBR, DAAM2, PDE6B, GRPR, XPNPEP1, SPRY1, B4GALT6, BAG4,
TTC9, SH3D19, APLP2, SH3GL3, TDP1, RHBDF1, LYRM1, MAP3K1, ASB1, PSORS1C1, ASL, DNAJC17, OCA2, SH3GLB2, LIMD2, PRSS23, SNUPN, APBB1IP, WASF1, GSK3B, HNRNPUL2, SLC4A7, JMJD1C, LDAF1, MTA2,
OTUB1, STAU2, PSG5, RPL21, CNTFR, RDH11, IKZF1, TERF1, GCNT3, NFAT5, CDK16, PENK, ECM1, YKT6, RPL11, TMEM120B, NUP54, RUBCNL, KMO, NPY4R2, PROM1, POLI, H2BC12, SSRP1, ASRGL1,
TSTD1, CRABP1, PRAMEF12, LPIN2, RBM47, BICD2, KCTD7, AP2A2, NFYA, PNMA8A, CDK20, MAP3K3, IL16, CAPN6, TBC1D9B, PPCDC, LSM1, EHD1, PYCARD, KLF4, ORAI3, ATP6V1A, NELFB, GPR18, GPR143,
GIPC1, SNX16, ZFYVE21, ENPP4, SLC4A1, CLDN4, CTSK, SNIP1, TBC1D13, GRAP2, ZWINT, FBLN2, PTPN6, ZNF835, PILRB, KCTD5, IGF1, CPOX, SFRP1, DAG1, ATP5PF, CYB5R2, PREPL, NPIPB5, CEMIP2,
DPP8, EZR, DPY19L4, CLDN10, SIRT6, RLIM, KHDRBS1, IL12A, DOK3, AEBP1, ANGPTL2, CA2, SERPINB9, HBB, MED23, PADI2, UTP3, INTS8, ITPKB, DDX27, SDHB, TUBB2A, LILRA5, TRO, STAMBP,
GJA3, SNAP91, CXCR5, DDR2, MALT1, MUC5B, COL5A2, DOC2A, PRPF39, NASP, S100A14, KIF3A, GCC1, DIRAS2, TNXB, SCAMP4, RASA2, PHACTR1, JAK1, CTRB2, FAM3C, FAF2, CETN3, RABGAP1L, SASH1,
CCNG2, RSRC1, OGN, GRINA, NAT8, CPSF1, CTSV, CD24, RC3H2, MAST2, LIMA1, PCDHGA9, DZIP1, PRR14L, PTPN9, COL14A1, TWSG1, FIP1L1, PPP2CA, PLPP2, DLAT, PSG6, CATSPERB, SLC2A6, BTN2A1,
ELF3, GFPT1, KCTD9, PRKAR1B, ADGRG6, HBS1L, PMM2, DNTTIP2

Decreased expression (559):
DERA, LAP3, CD320, ADI1, THAP11, UBE3C, YTHDF1, DNAJC15, KDM3A, ARID5B, TLCD3A, YME1L1, BDH1, WDR7, LOC124907782, TLR4, NT5DC2, RPS6KA1, POLR3B, CPSF4, STAT1, TACC2, BPHL, MAGEA1, PIH1D1,
LRRC41, AKAP8, GDPD5, EIF5, KIF15, PCCB, CARS2, CIAPIN1, THAP3, CD3D, SRGN, KCMF1, FUT1, RPIA, PDSS1, ANXA8L1, NOC3L, SPCS1, RIC8B, RNF2, PNPO, HPRT1, HSD17B10, MCTP1, ITGB1BP1,
SERPING1, SLC29A3, CEBPZ, TXNL4B, ZFP69B, TDG, NBAS, ELL2, MUTYH, NDUFA7, CRADD, PAGE1, CAB39, IPO13, GLIPR1, WASHC3, ERCC6L, BOLA1, WARS1, MYF6, BLMH, BST2, ZNF706, CA3, TCTN1,
COMMD3, C1QA, CDK17, IL33, MRPL34, FKBP14, RPN1, PRPSAP1, ISG15, INSIG2, DEPP1, TBX3, CYBRD1, SIX3, SNX11, SOCS3, GPR88, TENM3, MTPAP, GSTM4, ANOS1, THSD1, THNSL1, GBP2, ZNF586,
NUCB1, C1QB, RPP40, ZNF32, MRPL33, ST6GALNAC2, YRDC, HTRA1, PSMB9, ADAR, MTARC2, DGKB, WASF3, KCNIP1, ABI1, DRD4, ACKR5, KIF14, HSPB8, EIF2B4, MCM10, EXOSC5, PARP12, FDX1, HIRIP3,
SV2C, MRPL3, TIMP4, LPL, ZNF324B, LHB, CACNG1, RXRA, RPF1, PARK7, ARHGAP15, DPM3, IFI35, HEY1, TMEM212, DOLPP1, DACH1, GSTM2, ROBO3, SNAPC2, SLC33A1, CNBP, IFI44L, BORCS8, CLTCL1,
CUTA, ALG5, KRT10, ART4, INTS12, FARSA, SULT2A1, SLC38A2, AVPI1, NDUFS6, MTTP, SYNPO, RBKS, RCL1, SEMA6C, EXOSC8, NXF2B, PXDC1, TCEAL9, AGER, DUSP3, ATG4A, NDUFAF4, UNC13A, TXNDC15,
PTPRM, KATNB1, NARS2, CLPP, FOXD1, CDH5, DDX1, KIF4A, FARS2, BEX3, ARL5A, IRF9, ANGPT1, CYP3A5, GINS3, FAM50B, KIF18B, ALDH3A2, CCL16, SEC61B, RNF167, CSTF2, KPTN, PSMD7, BMAL1,
APOC3, TBC1D31, FABP6, BTNL3, SLAMF8, PSMB8, HOXC13, CENPA, LRRC47, KLF5, GET3, ERC1, LAMB3, ASDURF, ABCG1, TFDP3, JADE1, RHOB, DRAP1, HNRNPC, COL17A1, CSAG2, CRY1, MYDGF, TEX11,
LMO4, OR12D2, FCER1G, CARD10, RABEPK, CNKSR1, SMPD3, LY6G5C, SLC25A46, PUS7, RPL3L, TMEM208, WNT8B, KANSL1, MPPED2, VSIG4, RHOT1, WASHC4, PPP1CC, PDPN, FBXO46, ZW10, MS4A4A, SSR1, ADNP2,
RRAGB, SEMA3G, AOC3, CDH19, NR1I3, KCNA2, DMBT1, PALMD, GTPBP6, TRAFD1, MAT2B, ARHGEF26, PTPRB, IFT22, STON1, IRF3, ABHD14A, ZNF473, PIK3C2B, LOC100533997, PDIA6, SKA1, SEH1L, NBR1, TRAIP,
SPSB1, THAP12, CDO1, ADH1B, IFI16, SLC2A5, CORO1A, CDCA3, HBEGF, PWP1, TNFRSF1A, DDOST, PCDH8, RWDD2A, RNF128, FCHO1, GBP1, JTB, ARPC3, AAMDC, SPATS2, ARFGAP3, SPOCK2, APH1A, MICALL2,
NCAPH, DHX40, KIF17, PACSIN1, NOP14, AUNIP, UGGT1, ARAP2, SHQ1, NR1H3, SLCO2B1, FGF12, IL32, MS4A2, CHEK1, OSBPL8, RNF113A, PTPRR, PECAM1, VKORC1, INTS7, STAM, BHLHE41, PPP2R3B, YJU2B,
SMARCE1, WNT1, PPP1R11, CHRM3, EPAS1, FKBP11, MRPL9, ANKRD1, GDPD2, SSR2, NFYB, NETO2, DNAJB9, JAG1, MAGEA4, CYP2A13, TXNL4A, CDK6, IFT46, TYROBP, IFRD2, CTNNA2, OAS2, CRTC3, KRT17,
TEX2, GSTT1, SPCS2, CENPI, AHR, MYL11, DCLRE1B, DUSP28, CREBL2, HOPX, MRC1, OTC, TSPAN8, TMEM94, HSD11B1, P3H2, SUSD5, SLC14A2, CCT7, OAS3, NEFH, WBP11, TMEM9B, VWF, ENTPD1,
SART3, CLEC1A, ZNF428, TSTD2, TIMM8A, ATP1B2, VPS72, TTK, HPCAL1, RNF220, FIS1, LOC128966622, ERG, TMEM50A, FBXL5, SOWAHC, UTP25, PTGS2, MMRN2, ZNF426, TNNT3, SIX6, LYPD1, CCSER2, ASAP2,
EFNA1, TMEM45A, IFT70A, APOC1, KLHL4, LAIR2, NDUFS2, HDHD5, PRKCD, NAA16, GMFG, MON1B, DHX57, MANEA, CTAG2, DHPS, CCRL2, YARS1, WDR74, FSHB, ADORA2B, LSG1, KDM1A, IL2RG, CEBPB,
IL36G, LYRM4, CPB2, GOSR1, ST8SIA3, TMPRSS3, FGGY, ZNF813, UTP18, PIPOX, SERPINA1, ODAM, PRMT8, NDST3, VEZT, TACR1, LILRB4, SERP1, GAGE8, ASTN2, APOB, GABRE, KRT38, PRDM4, NR3C1,
PPP2R2D, SAMHD1, DGKI, FAM32A, VEGFA, RASAL2, RHOBTB2, PUM2, EMC6, DVL1, DOK1, ATRAID, SSX3, PITX2, CD70, DNASE2B, DNMT1, EXO1, APPL2, GPN1, FTO, CUEDC2, PALB2, SPCS3, PSMA1,
DOK2, GAP43, TEFM, ABCE1, LGALSL, USP18, PPP1CB, SMAD4, ATG7, GCFC2, LRRTM4, ATAD5, DTYMK, HCLS1, SRPRB, COMMD3-BMI1, TP63, BMP8B, PKIA, MKS1, LIFR, MX1, BNC1, THAP10, THUMPD2,
TIMM44, CXCL13, TMEM184C, DOCK4, HJURP, CXCL9, CNGA1, E2F6, CYBB, HIGD1B, HLA-E, OXLD1, FCGR3B, PLEK2, CACNB4, CHAD, SDF2L1, MCUB, DYRK4, ZCCHC2, PAAF1, NMNAT2, CACNA1F, GALNT1, UBIAD1,
PDLIM3, ETV2, C4BPB, CTNND2, GADD45GIP1, CDKN2A, PGGHG, RPRD2, PLAAT1, CRB1, ID1, MORF4L2, ADAM23, SCCPDH, VPS11, BMP6, TM4SF1, GLRX2, ATF3, MAGEC1, ABCA3, ARHGDIB, SUPT7L, FNDC4, RHEB,
ANG, MYOT, IRF7, AMZ2, CALCRL, CEBPE, NAA60, VAMP8, BLM
